# CPD003 PC3 24H-proscillaridin a-10.0

Organism: Homo sapiens
Source: Enrichr library LINCS L1000 Chem Pert
Set type: genes differentially expressed after treatment with a drug or compound
Resource: https://clue.io/

Up-regulated or higher (106):
TBC1D1, COL6A1, FOXC2, LAMP2, HUNK, NOS3, PRCP, IGF1R, NR3C1, CFH, HNRNPA3, ITCH, NOS2, TAF1A, PTPN22, HAVCR1, LUM, COPZ1, RASA1, C1QB, L1CAM, ITGB4, COPS7B, GTF2H2B, PSG1,
TADA3, PRY, PPFIBP2, NOX4, GPR107, PTPN21, C6orf62, ZWILCH, ATOSB, ABCD3, DTNA, KAT7, ITGB2, CETN1, MELK, AMDHD2, TCP10L3, JPT2, ATP5F1D, PDE4DIP, PLCE1, NFIB, ITGB3, DHCR7, C11orf71,
COX7B, LAMA1, CACNG4, NR3C2, H2BC4, COPZ2, ATP8B2, ABI2, ZNF148, PNLIPRP2, KHDRBS3, JUN, UBQLN2, GABBR2, SHTN1, SMYD3, LMO4, ITIH4, IL6ST, UCP3, NABP1, EN1, HNF4G, XK, ARID5B,
SYDE1, IL17RC, ARHGAP35, ADCYAP1, ARHGAP33, AAK1, RAD50, CACNG5, DTL, C1QA, HUS1, LAMC3, PHKB, HK1, SLC27A3, CCDC59, COX7A2, ZWINT, TRAF5, DPM2, LHCGR, TAF1D, RETSAT, PPIA, OPRM1,
AP2S1, KLHL20, MTMR2, APOE, KAT8, KLHL22

Down-regulated or lower (91):
EVA1B, GOLGA7, ARPC5, JADE2, LYRM1, ATP6V1D, ZNF586, DAG1, COPB2, GFPT1, PSTPIP1, GLRX5, CEACAM5, CEBPB, AUP1, NREP, DLK2, ARID3B, CASP3, BTBD7, ALPK3, DIPK2B, ANKRD12, ESRRA, ADH5,
IPO13, HOXA11, EP300, CAPN9, CAPRIN1, AKR1C1, PLSCR1, HLA-DRA, CD33, CAT, PLEKHH3, CREBBP, DCAF6, DDR1, APOC4, HNRNPH2, ASPN, DYNC2LI1, A1CF, GZMH, BBS4, BHLHE40, PLS1, EMX2, CCDC144A,
B3GALT1, IARS2, BNC2, CDK6, DBI, HBQ1, EGFR, ASB4, AHNAK, BNIP3L, GATA3, EOLA2, EML3, HAND2, CROCCP3, CD81, ATRX, CYP2A7, BBS10, CASKIN2, CANT1, PPP2R5D, IGFBP1, NMT1, TMCO1,
BABAM2, ABCA2, DTNB, FBXO38, ATXN7L1, DENR, CENPC, CCN2, CCL19, PHGDH, KIF14, ASMT, NPRL2, TLR4, CLN3, ADK
